# CPC013 ASC 24H-BRD-K50140147-10.0

Organism: Homo sapiens
Source: Enrichr library LINCS L1000 Chem Pert
Set type: genes differentially expressed after treatment with a drug or compound
Resource: https://clue.io/

Up-regulated or higher (70):
ABI2, ACTL7A, ADCY3, ANK1, APEH, ARG2, ASCC3, ATF2, ATP6V0E1, BCAP29, BET1, BLK, BMP3, CAPN1, CAPN10, CAPN3, CASKIN2, CASP6, CCNA2, CCNF, CLEC16A, COMMD4, COX7A2, COX7B, CRBN,
DEFB1, DLGAP2, DPT, EP300, ERG28, FOXO3, FZD9, GABPB1, GJD2, GNAI2, GPHN, HIGD1B, HUS1, ICAM3, IFT81, IL17RB, IL17RC, INPP5D, IQCK, ITGBL1, ITIH4, KCNF1, KLK3, LMO4, LOC100134713,
LYRM1, NPHP4, NPM1, NPRL3, NPY, NR0B1, NRF1, PDLIM2, PKP3, PPP2R5B, PPP2R5C, PRDM5, PRRC2C, PYCR3, RAB11FIP2, SMC1A, SYNRG, SYTL2, TCF12, TRAPPC3

Down-regulated or lower (56):
- SH3BP5 (SH3 domain binding protein 5)
- GRID2 (glutamate ionotropic receptor delta type subunit 2)
- LINC01565 (long independently transcribed non-coding RNA 1565)
- CENPE (centromere protein E)
- RRP8 (ribosomal RNA processing 8)
- TEDC2 (tubulin epsilon and delta complex 2)
- EIF3M (eukaryotic translation initiation factor 3 subunit M)
- APC2 (APC regulator of Wnt signaling pathway 2)
- BZW1 (basic leucine zipper and W2 domains 1)
- CDC20 (cell division cycle 20)
- NOP14-AS1 (NOP14 antisense RNA 1)
- RPS6KA1 (ribosomal protein S6 kinase A1)
- ACAA2 (acetyl-CoA acyltransferase 2)
- ADH1B (alcohol dehydrogenase 1B (class I), beta polypeptide)
- CABIN1 (calcineurin binding protein 1)
- CAPN10 (calpain 10)
- HLA-B (major histocompatibility complex, class I, B)
- COLGALT2 (collagen beta(1-O)galactosyltransferase 2)
- GADD45B (growth arrest and DNA damage inducible beta)
- GNAT1 (G protein subunit alpha transducin 1)
- AP3D1 (adaptor related protein complex 3 subunit delta 1)
- HMGCR (3-hydroxy-3-methylglutaryl-CoA reductase)
- PDGFRA (platelet derived growth factor receptor alpha)
- POP4 (POP4 ribonuclease P/MRP subunit)
- GABRR2 (gamma-aminobutyric acid type A receptor subunit rho2)
- GHR (growth hormone receptor)
- ESRRA (estrogen related receptor alpha)
- CCL5 (C-C motif chemokine ligand 5)
- ACSL5 (acyl-CoA synthetase long chain family member 5)
- GFI1B (growth factor independent 1B transcriptional repressor)
- CLDN7 (claudin 7)
- STIMATE (STIM activating enhancer)
- ASRGL1 (asparaginase and isoaspartyl peptidase 1)
- AIMP2 (aminoacyl tRNA synthetase complex interacting multifunctional protein 2)
- ADH5 (alcohol dehydrogenase 5 (class III), chi polypeptide)
- APC (APC regulator of Wnt signaling pathway)
- ETS2 (ETS proto-oncogene 2, transcription factor)
- DLEC1 (DLEC1 cilia and flagella associated protein)
- CDC40 (cell division cycle 40)
- EHMT1 (euchromatic histone lysine methyltransferase 1)
- ZNHIT2 (zinc finger HIT-type containing 2)
- CDC27 (cell division cycle 27)
- FAM149B1 (family with sequence similarity 149 member B1)
- COPZ1 (coat protein complex I subunit zeta 1)
- CROCC (ciliary rootlet coiled-coil, rootletin)
- SSBP2 (single stranded DNA binding protein 2)
- ADCY2 (adenylate cyclase 2)
- BCR (BCR activator of RhoGEF and GTPase)
- GOLGB1 (golgin B1)
- YJU2 (YJU2 splicing factor homolog)
- CPNE6 (copine 6)
- ERAL1 (Era like 12S mitochondrial rRNA chaperone 1)
- GRN (granulin precursor)
- SLC5A6 (solute carrier family 5 member 6)
- SNCA (synuclein alpha)
- ZNF783 (zinc finger protein 783)
